Organism: Homo sapiens
Source: Enrichr library LINCS L1000 Chem Pert
Set type: genes differentially expressed after treatment with a drug or compound
Resource: https://clue.io/

Up-regulated or higher (30):
AP1S1 APMAP APOE ATXN2L BCL7C CASQ1 CCDC144A CCND2 CEBPD CLN8 DCAF11 ETV2 FZD9 HDAC6 HLA-DRA HTR5A KCNJ1 KIF2C LEPR MARS1 NEU2 PKP3 PLS1 POP4 PRCP
PRR14 SLC5A6 SMC1A TCP11L1 YIPF1

Down-regulated or lower (45):
ADAM5, ADCY1, ADGRB3, ALDOA, ALOX12, ANXA5, AURKA, BMP1, BTC, CDH4, CFLAR, COASY, CYP20A1, DAXX, DDX19A, DEGS1, DICER1, DSCC1, DUS2, E2F4, EED, EIF3H, ESS2, EXOSC2, EXOSC4,
FBN1, FBXW7, FERMT2, FN1, GABRG2, GFI1B, GFRA2, GGTLC2, GMIP, GPRC5B, GRIN2C, HMGCS1, HNRNPL, IFNA2, LINC00652, RPS6, SATB1, STAT5B, TIMM17B, ZC2HC1C

Set: CPC014 PC3 24H-gr-103-10.0
